Organism: Homo sapiens
Source: Enrichr library L1000 Kinase and GPCR Perturbations
Set type: genes differentially expressed after knockdown, knockout, mutation or overexpression of the named gene
Resource: https://clue.io/

Up-regulated or higher (300):
ABI2, ACBD4, ACRV1, ACTR8, ADAM12, ADAM30, ADCY10, ADGB, ADRA1A, AGAP2, AKAP3, AKAP4, AKAP6, ANGEL1, ANKMY1, ANKRD40CL, ANKS1B, ANP32A-IT1, AP4E1, APOL2, ARHGEF11, ARL2BP, ARSD, ASIC3, ATG101,
ATXN7L1, B9D1, BAAT, BAIAP2L2, BAZ1B, BCO1, BLCAP, BMP3, BMP8A, BMP8B, BTBD7, BUB1B, C1QL1, CABP2, CABYR, CADPS, CALML3, CCDC144A, CCDC181, CCT8L2, CD226, CDK13, CDK5, CDKN2A-AS1, CDKN2D,
CEP152, CEP250, CFAP410, CHRNA2, CNNM1, COL19A1, COL1A1, COL7A1, COMT, COQ7, CPEB3, CPS1-IT1, CRYBA1, CRYBA2, CRYGA, CRYGB, CSTA, CYP3A43, CYP7B1, CYREN, DCTN5, DDX4, DGKE, DIAPH2-AS1, DLG4,
DLX4, DMP1, DMWD, DNAH2, DNAI2, DPF2, DRD2, DYM, EDA, EED, EPB41L5, ERAP1, ERBB3, EXOC6B, EXTL1, F2RL2, FAM174B, FAM182B, FAM90A1, FBXO4, FGD1, FOXD2, FSHR, GAGE1, GAPDHS,
GIPR, GJA9, GLP2R, GLRA1, GNAT3, GPATCH8, GPR135, GPR137, GPR25, GPR85, GRIK3, GRM8, H2BC11, HBQ1, HCRTR1, HDAC6, HGFAC, HIC1, HLA-DRB6, HOXA2, HUNK, IDI2-AS1, IGHA1, IGHG1, IL12RB1,
INSL6, IQCK, ITGB1, IZUMO4, JAK3, KCND1, KCNV2, KDM4D, KIAA0087, KIAA1661, KIF24, KIF25-AS1, KLHL22, KNL1, LCOR, LDHAL6B, LDHC, LHX5, LIMD1, LINC02249, LOC100130354, LOC100506571, LOC100507284, LOC400084, LOC440792,
LPAL2, LRRC61, LRRFIP2, LUC7L2, LYRM9, MERTK, MKRN7P, MKS1, MLL4, MMP20, MOK, MORC1, MOS, MROH9, MRPL13, MRPS18C, MYBBP1A, MYO7A, NDUFAF5, NEUROG3, NIN, NKX6-1, NOL10, NOP14-AS1, NOX3,
NR1I2, NRDE2, NUDT7, NUP205, NYX, OCM2, ONECUT2, OR7A17, ORC6, OSGIN1, PACRG, PAIP1, PAX3, PDCD5, PDE6A, PDIA2, PDZD7, PGK2, PGP, PHLPP1, PIP4K2B, PIWIL1, PKD2L2, PLA2G3, PLCH1,
POU1F1, PPP2R5A, PPY2P, PRDM13, PRPS1L1, PSG4, PSKH1, PSMD9, PTH, PTPRJ, PTPRS, PYCR3, RAB2A, RAI14, RARB, RASAL2, RBMXL2, RBMY2FP, RHEB, RNF32, RNFT1, RPAIN, RPL7, RRP8, RRS1,
RS1, RXRB, SAA3P, SARDH, SARS1, SCN10A, SCN11A, SCN7A, SELL, SHCBP1L, SIGLEC8, SIRT4, SIRT5, SLC19A1, SLC2A4, SLC38A2, SLC5A7, SLCO2B1, SLITRK3, SMAD4, SMARCA4, SMARCD2, SMIM2, SMO, SMPD2,
SNAPC3, SNRNP35, SPATA1, SPO11, SPPL2B, SQSTM1, SRCAP, SSX3, ST8SIA2, ST8SIA3, STAMBPL1, STK38, STRADA, TAOK2, TCL6, TEX41, THTPA, TLE6, TLR6, TLX1, TOP3A, TP53BP1, TP53I11, TRAPPC9, TRGV5,
TRIT1, TRPC3, TRPM3, TSKS, TTC31, TTI2, TTLL3, TXNRD2, UBQLN3, VIM, WNT6, XCR1, XYLB, ZBTB7A, ZCWPW1, ZNF174, ZNF205-AS1, ZNF234, ZNF286A, ZNF41, ZNF440, ZNF467, ZNF493, ZNF518A, ZNF76

Down-regulated or lower (300):
OTUD4 ARL5A CGGBP1 SEMA6D SLC8A1 NDOR1 SPDEF RNF185 MBL1P ANK2 KRT23 OTUD7B DNPEP PCDHGA1 PCDHB11 GLRX3 TYMS GJB4 GSTCD SHB FKBP15 NOL12 RXFP3 OBSCN PIDD1
MTHFR MT4 ARR3 ACO2 FOXN1 KCNJ9 WDR74 GTPBP1 OR7E24 GPR50 NEUROD6 PCDHB6 MTNR1A NUP85 H2BC3 KPLCE MUS81 DDX49 USP53 OR12D2 TMEM151B DRD3 LIM2 EZH1 OR7C1
GMEB1 ZWINT WDR59 RAB3A LPCAT3 HUS1 TBX6 TBX2 SCNN1G ASMT JPH2 OR52A1 MRPL58 ZMYND8 CRACDL ZDHHC17 PSG11 TNXB SLC4A1AP MADD ZP2 PRDM16 POLDIP3 FBXO28 PCIF1
GTF2E1 PCDHB3 JUN GATB HCG9 TSHZ2 MECR CAPN2 FASTKD1 SH3TC2 CD300C FBXO21 PIK3R4 MTF1 KAT6B PHLDB1 MTNR1B TRIP11 EDA2R PRPF31 TNR NPY6RP GADD45GIP1 EFR3B KCNK13
LAMB4 TERF2IP EXOG HOXD9 RPL10L TRIM48 MMP26 QSER1 EYA3 SMAD5-AS1 ERCC3 KRTAP1-3 RERE PDPR C3orf36 UBXN1 ACSM1 CCT5 CCL27 GP6 SIGLEC7 PPP1R3A NPY2R NUSAP1 TBL1Y
AMELY FN3K PTPRA GTPBP8 INHA MYCNOS OSMR RGR DNAJC16 DKFZP434C153 CLDN11 KRT33A FAF2 MTOR NRXN1 C11ORF48 TYRO3 UTF1 PCDHA5 RGSL1 TMPRSS15 FBXO42 EDRF1 ETV4 BPY2
CRKL PHAF1 PTGS2 AQR VSTM4 EPOR BFSP2 CASP4 BTN2A1 FAM120C TBC1D29P EPO PKNOX1 RABL3 OR1F2P POM121L2 GPR75 LLPH PUM2 SPTLC3 EIF3J H4C13 MRPS15 RRM2 GGA3
ZNF444 TOE1 NEU2 OSBPL10 PPP2R2D REST ZSCAN5A SUMO4 ATF2 ERC2-IT1 ATP2A2 GNPAT ATG13 IDE ZNF471 MAFK HOXA3 TYW1 SLC19A4P CNGB3 CCNT1 CWF19L1 DLGAP1 ULBP1 GLRX
IFNA6 CTDSPL SEL1L DCAF4 RNF186 DDI2 ESR2 BTN2A3P GNL3LP1 TRIM5 H3C8 ZSCAN12 LINC00474 SLC66A2 TMEM59L SIM2 TNNI3K FNDC4 CRISP1 TBC1D2B GTF3C2 LRRC41 LCMT2 ITSN2 DDR1-DT
AAK1 RAB3GAP2 H2AC15 TUBGCP2 GTF2F2 COL4A3 OXT RORB ALDOAP2 RPL10 KCNQ1 FGF22 CLOCK TRMU ABCA12 BRSK2 FAM120A CIITA TUB POPDC2 H2AP P2RY4 KIF20B AQP2 HOXB8
SPTA1 TPT1P8 SHMT2 INSRR PEG10 C1orf50 OPA3 ABCD4 MC2R HYOU1 ZNF79 FAM204A SYCE1L SUPT20H SLC33A1 DMC1 MGAT5 WDR25 KIAA1654 ENDOU VAC14 TSSC4 DSTYK SF3B1 CCDC93
MTHFD2L PCNP OSM ZNF787 PPP2R5E OR6A2 IQSEC3 ESS2 OR2B6 MPP2 ATF7 H4C6 KRT9 DNAJC3 CMA1 PCNX2 RTF1 SLC66A3 RPS6KA6 XRCC6 IL17A TEDAR ACKR2 FOSL2 ACKR5

Gene list: NTRK1 knockdown 96h HCC515
